# CPC009 HEPG2 6H-BRD-K77547920-10.0

Organism: Homo sapiens
Source: Enrichr library LINCS L1000 Chem Pert
Set type: genes differentially expressed after treatment with a drug or compound
Resource: https://clue.io/

Up-regulated or higher (96):
- AASS (aminoadipate-semialdehyde synthase)
- ACO2 (aconitase 2)
- ADH5 (alcohol dehydrogenase 5 (class III), chi polypeptide)
- ADRA1A (adrenoceptor alpha 1A)
- AICDA (activation induced cytidine deaminase)
- AKAP8L (A-kinase anchoring protein 8 like)
- AKR1B1 (aldo-keto reductase family 1 member B)
- ALDOB (aldolase, fructose-bisphosphate B)
- ALG8 (ALG8 alpha-1,3-glucosyltransferase)
- ALPG (alkaline phosphatase, germ cell)
- AMIGO2 (adhesion molecule with Ig like domain 2)
- AMZ2 (archaelysin family metallopeptidase 2)
- ANXA2P1 (annexin A2 pseudogene 1)
- APMAP (adipocyte plasma membrane associated protein)
- AQP1 (aquaporin 1 (Colton blood group))
- ASRGL1 (asparaginase and isoaspartyl peptidase 1)
- ATP11A (ATPase phospholipid transporting 11A)
- BCR (BCR activator of RhoGEF and GTPase)
- BNC2 (basonuclin zinc finger protein 2)
- BSPRY (B-box and SPRY domain containing)
- BTD (biotinidase)
- C11ORF48
- C11orf71 (chromosome 11 open reading frame 71)
- CACNG4 (calcium voltage-gated channel auxiliary subunit gamma 4)
- CALM1 (calmodulin 1)
- CAPZA2 (capping actin protein of muscle Z-line subunit alpha 2)
- CASP6 (caspase 6)
- CCHCR1 (coiled-coil alpha-helical rod protein 1)
- CCL25 (C-C motif chemokine ligand 25)
- CD244 (CD244 molecule)
- CDC14B (cell division cycle 14B)
- CDC20 (cell division cycle 20)
- CDHR1 (cadherin related family member 1)
- CHCHD7 (coiled-coil-helix-coiled-coil-helix domain containing 7)
- CLDN7 (claudin 7)
- COL1A1 (collagen type I alpha 1 chain)
- COLGALT2 (collagen beta(1-O)galactosyltransferase 2)
- COQ8A (coenzyme Q8A)
- CRBN (cereblon)
- CREM (cAMP responsive element modulator)
- CYLD (CYLD lysine 63 deubiquitinase)
- DDX31 (DEAD-box helicase 31)
- DHRS7 (dehydrogenase/reductase 7)
- DICER1 (dicer 1, ribonuclease III)
- DKK3 (dickkopf Wnt signaling pathway inhibitor 3)
- DNAI2 (dynein axonemal intermediate chain 2)
- ENPP1 (ectonucleotide pyrophosphatase/phosphodiesterase 1)
- ERG (ETS transcription factor ERG)
- ERLIN1 (ER lipid raft associated 1)
- FGF5 (fibroblast growth factor 5)
- GABRB3 (gamma-aminobutyric acid type A receptor subunit beta3)
- GFI1 (growth factor independent 1 transcriptional repressor)
- HADHA (hydroxyacyl-CoA dehydrogenase trifunctional multienzyme complex subunit alpha)
- HDC (histidine decarboxylase)
- HEBP1 (heme binding protein 1)
- HLA-DRA (major histocompatibility complex, class II, DR alpha)
- HLF (HLF transcription factor, PAR bZIP family member)
- HLTF (helicase like transcription factor)
- HNF4G (hepatocyte nuclear factor 4 gamma)
- HOMER2 (homer scaffold protein 2)
- HSP90B1 (heat shock protein 90 beta family member 1)
- HTR5A (5-hydroxytryptamine receptor 5A)
- IL27RA (interleukin 27 receptor subunit alpha)
- ITGB3 (integrin subunit beta 3)
- JPT2 (Jupiter microtubule associated homolog 2)
- KAZALD1 (Kazal type serine peptidase inhibitor domain 1)
- KIF5C (kinesin family member 5C)
- KIRREL1 (kirre like nephrin family adhesion molecule 1)
- KLHL9 (kelch like family member 9)
- LAP3 (leucine aminopeptidase 3)
- LOXL1 (lysyl oxidase like 1)
- MAGOHB (mago homolog B, exon junction complex subunit)
- MELK (maternal embryonic leucine zipper kinase)
- MPC2 (mitochondrial pyruvate carrier 2)
- NREP (neuronal regeneration related protein)
- PDGFRL (platelet derived growth factor receptor like)
- PKP3 (plakophilin 3)
- PNMA2 (PNMA family member 2)
- POLG2 (DNA polymerase gamma 2, accessory subunit)
- PTK2B (protein tyrosine kinase 2 beta)
- REEP5 (receptor accessory protein 5)
- REX1BD (required for excision 1-B domain containing)
- RHOV (ras homolog family member V)
- SH3BP5 (SH3 domain binding protein 5)
- SLC5A6 (solute carrier family 5 member 6)
- STIMATE (STIM activating enhancer)
- SYNGR3 (synaptogyrin 3)
- TAFAZZIN (tafazzin, phospholipid-lysophospholipid transacylase)
- TBC1D1 (TBC1 domain family member 1)
- TBC1D31 (TBC1 domain family member 31)
- TCERG1 (transcription elongation regulator 1)
- TWF2 (twinfilin actin binding protein 2)
- VWA7 (von Willebrand factor A domain containing 7)
- WWOX (WW domain containing oxidoreductase)
- ZNF287 (zinc finger protein 287)
- ZNF586 (zinc finger protein 586)

Down-regulated or lower (59):
- ADAMTS7 (ADAM metallopeptidase with thrombospondin type 1 motif 7)
- ADAMTS8 (ADAM metallopeptidase with thrombospondin type 1 motif 8)
- ANK2 (ankyrin 2)
- ANKRD2 (ankyrin repeat domain 2)
- APOOL (apolipoprotein O like)
- BABAM2 (BRISC and BRCA1 A complex member 2)
- BCAR3 (BCAR3 adaptor protein, NSP family member)
- BCL7A (BAF chromatin remodeling complex subunit BCL7A)
- CCNC (cyclin C)
- CD47 (CD47 molecule)
- CDK1 (cyclin dependent kinase 1)
- CFLAR (CASP8 and FADD like apoptosis regulator)
- CHL1 (cell adhesion molecule L1 like)
- CHRNE (cholinergic receptor nicotinic epsilon subunit)
- CHRNG (cholinergic receptor nicotinic gamma subunit)
- CNIH1 (cornichon family member 1)
- CPSF7 (cleavage and polyadenylation specific factor 7)
- CRYZ (crystallin zeta)
- DAXX (death domain associated protein)
- DCAF16 (DDB1 and CUL4 associated factor 16)
- DENND3 (DENN domain containing 3)
- DFFB (DNA fragmentation factor subunit beta)
- DNAJB1 (DnaJ heat shock protein family (Hsp40) member B1)
- DOCK9 (dedicator of cytokinesis 9)
- DPT (dermatopontin)
- DTNB (dystrobrevin beta)
- DUSP3 (dual specificity phosphatase 3)
- DYRK2 (dual specificity tyrosine phosphorylation regulated kinase 2)
- EGFR (epidermal growth factor receptor)
- EID1 (EP300 interacting inhibitor of differentiation 1)
- ELK1 (ETS transcription factor ELK1)
- FERMT2 (FERM domain containing kindlin 2)
- FZD9 (frizzled class receptor 9)
- GAB2 (GRB2 associated binding protein 2)
- GINS3 (GINS complex subunit 3)
- HOXD11 (homeobox D11)
- HROB (homologous recombination factor with OB-fold)
- ICAM3 (intercellular adhesion molecule 3)
- IGFALS (insulin like growth factor binding protein acid labile subunit)
- IGFBP1 (insulin like growth factor binding protein 1)
- IRF5 (interferon regulatory factor 5)
- ISL1 (ISL LIM homeobox 1)
- KNG1 (kininogen 1)
- LSR (lipolysis stimulated lipoprotein receptor)
- MYL9 (myosin light chain 9)
- NOTCH2 (notch receptor 2)
- NRSN2 (neurensin 2)
- OXCT1 (3-oxoacid CoA-transferase 1)
- PIK3R4 (phosphoinositide-3-kinase regulatory subunit 4)
- PKIG (cAMP-dependent protein kinase inhibitor gamma)
- PSME2 (proteasome activator subunit 2)
- PTPN12 (protein tyrosine phosphatase non-receptor type 12)
- PTPRF (protein tyrosine phosphatase receptor type F)
- RPN1 (ribophorin I)
- SMAD3 (SMAD family member 3)
- TACC2 (transforming acidic coiled-coil containing protein 2)
- UBE3C (ubiquitin protein ligase E3C)
- WSB2 (WD repeat and SOCS box containing 2)
- ZNF821 (zinc finger protein 821)
